# CPC006 HT29 6H-BRD-K53903639-80.0

Organism: Homo sapiens
Source: Enrichr library LINCS L1000 Chem Pert
Set type: genes differentially expressed after treatment with a drug or compound
Resource: https://clue.io/

Up-regulated or higher (64):
- IL17RB (interleukin 17 receptor B)
- CCNA2 (cyclin A2)
- JAK2 (Janus kinase 2)
- CYLD (CYLD lysine 63 deubiquitinase)
- CTNNA1 (catenin alpha 1)
- ZNF821 (zinc finger protein 821)
- AKAP10 (A-kinase anchoring protein 10)
- CD3E (CD3 epsilon subunit of T-cell receptor complex)
- ACOX1 (acyl-CoA oxidase 1)
- ABR (ABR activator of RhoGEF and GTPase)
- CASP6 (caspase 6)
- KCNH6 (potassium voltage-gated channel subfamily H member 6)
- MCOLN1 (mucolipin TRP cation channel 1)
- CAPN9 (calpain 9)
- DTX2 (deltex E3 ubiquitin ligase 2)
- TEDC2 (tubulin epsilon and delta complex 2)
- ANGPT2 (angiopoietin 2)
- AHCYL2 (adenosylhomocysteinase like 2)
- SYNRG (synergin gamma)
- LAMP2 (lysosome associated membrane protein 2)
- INO80B (INO80 complex subunit B)
- DLK2 (delta like non-canonical Notch ligand 2)
- ATP6V0A1 (ATPase H+ transporting V0 subunit a1)
- COL4A3 (collagen type IV alpha 3 chain)
- NRXN2 (neurexin 2)
- NR3C1 (nuclear receptor subfamily 3 group C member 1)
- P2RY2 (purinergic receptor P2Y2)
- OSBPL7 (oxysterol binding protein like 7)
- HFE (homeostatic iron regulator)
- ASCC3 (activating signal cointegrator 1 complex subunit 3)
- AKAP1 (A-kinase anchoring protein 1)
- PLS1 (plastin 1)
- ANXA2P2 (annexin A2 pseudogene 2)
- FAM120A (family with sequence similarity 120 member A)
- PCLAF (PCNA clamp associated factor)
- CCDC144A (coiled-coil domain containing 144A)
- ZNF407 (zinc finger protein 407)
- KAT8 (lysine acetyltransferase 8)
- IL1R1 (interleukin 1 receptor type 1)
- AHR (aryl hydrocarbon receptor)
- FZD9 (frizzled class receptor 9)
- CYP1A2 (cytochrome P450 family 1 subfamily A member 2)
- CMPK1 (cytidine/uridine monophosphate kinase 1)
- COPE (coat protein complex I subunit epsilon)
- KIT (KIT proto-oncogene, receptor tyrosine kinase)
- LIMCH1 (LIM and calponin homology domains 1)
- KLF9 (KLF transcription factor 9)
- CPNE6 (copine 6)
- ALG12 (ALG12 alpha-1,6-mannosyltransferase)
- APAF1 (apoptotic peptidase activating factor 1)
- EPN2 (epsin 2)
- GRM1 (glutamate metabotropic receptor 1)
- GAPDH (glyceraldehyde-3-phosphate dehydrogenase)
- RADX (RPA1 related single stranded DNA binding protein, X-linked)
- ART3 (ADP-ribosyltransferase 3 (inactive))
- BAX (BCL2 associated X, apoptosis regulator)
- BRD3OS (BRD3 opposite strand)
- NPAS2 (neuronal PAS domain protein 2)
- PMM2 (phosphomannomutase 2)
- LINC00574 (long independently transcribed non-coding RNA 574)
- TRIM2 (tripartite motif containing 2)
- FERMT2 (FERM domain containing kindlin 2)
- PSG1 (pregnancy specific beta-1-glycoprotein 1)
- BTD (biotinidase)

Down-regulated or lower (29):
IFNA2, EGFL6, SH3BP5, ESR1, LRRC15, ELK4, DSP, RFX5, CDX1, CHD3, FKBP4, FGFR2, COPZ2, SMNDC1, SPDL1, BCL7A, XPO7, SESN1, CAT, PTK2B, ASMT, USP14, CD6, HERC4, ADRB3,
AMDHD2, ASIC2, GULP1, BBS4
